Organism: Homo sapiens
Source: Harmonizome dataset CMAP Signatures of Differentially Expressed Genes for Small Molecules
Set type: small molecule perturbation
Association: gene-small molecule associations by differential expression of gene following small molecule perturbation
Measurement: gene expression by microarray

Increased expression (98):
- ACRV1 (acrosomal vesicle protein 1)
- ANP32A-IT1 (ANP32A intronic transcript 1)
- AQP3 (aquaporin 3 (Gill blood group))
- ARHGEF1 (Rho guanine nucleotide exchange factor 1)
- BLTP3B (bridge-like lipid transfer protein family member 3B)
- CA4 (carbonic anhydrase 4)
- CD58 (CD58 molecule)
- CLEC4A (C-type lectin domain family 4 member A)
- COQ8B (coenzyme Q8B)
- CSPP1 (centrosome and spindle pole associated protein 1)
- CTBP2 (C-terminal binding protein 2)
- CYLD (CYLD lysine 63 deubiquitinase)
- DGKE (diacylglycerol kinase epsilon)
- DMXL2 (Dmx like 2)
- DOCK3 (dedicator of cytokinesis 3)
- EFS (embryonal Fyn-associated substrate)
- EHD2 (EH domain containing 2)
- ERO1B (endoplasmic reticulum oxidoreductase 1 beta)
- F2R (coagulation factor II thrombin receptor)
- F2RL2 (coagulation factor II thrombin receptor like 2)
- FGFR3 (fibroblast growth factor receptor 3)
- FLCN (folliculin)
- GATM (glycine amidinotransferase)
- GBP2 (guanylate binding protein 2)
- GFI1 (growth factor independent 1 transcriptional repressor)
- GLYR1 (glyoxylate reductase 1 homolog)
- GPRC5D (G protein-coupled receptor class C group 5 member D)
- HERC2P3 (HERC2 pseudogene 3)
- HPSE2 (heparanase 2 (inactive))
- HSD3B2 (hydroxy-delta-5-steroid dehydrogenase, 3 beta- and steroid delta-isomerase 2)
- ICAM1 (intercellular adhesion molecule 1)
- IL11 (interleukin 11)
- INO80D (INO80 complex subunit D)
- LAMA4 (laminin subunit alpha 4)
- LRRC37A3 (leucine rich repeat containing 37 member A3)
- LZTS3 (leucine zipper tumor suppressor family member 3)
- MAP2K5 (mitogen-activated protein kinase kinase 5)
- MAPK10 (mitogen-activated protein kinase 10)
- MAU2 (MAU2 sister chromatid cohesion factor)
- MTMR8 (myotubularin related protein 8)
- NBL1 (NBL1, DAN family BMP antagonist)
- NCKIPSD (NCK interacting protein with SH3 domain)
- NME5 (NME/NM23 family member 5)
- NOX3 (NADPH oxidase 3)
- NUP54 (nucleoporin 54)
- ONECUT2 (one cut homeobox 2)
- PAFAH2 (platelet activating factor acetylhydrolase 2)
- PARP8 (poly(ADP-ribose) polymerase family member 8)
- PDE8B (phosphodiesterase 8B)
- PHYHIP (phytanoyl-CoA 2-hydroxylase interacting protein)
- PIP (prolactin induced protein)
- PLEKHS1 (pleckstrin homology domain containing S1)
- PLK4 (polo like kinase 4)
- PMP2 (peripheral myelin protein 2)
- PPARG (peroxisome proliferator activated receptor gamma)
- PPIL2 (peptidylprolyl isomerase like 2)
- PRB1 (proline rich protein BstNI subfamily 1)
- PRKCA (protein kinase C alpha)
- PRKCE (protein kinase C epsilon)
- QSER1 (glutamine and serine rich 1)
- RAB11B (RAB11B, member RAS oncogene family)
- RAB36 (RAB36, member RAS oncogene family)
- RAB6B (RAB6B, member RAS oncogene family)
- RAG2 (recombination activating 2)
- RALGPS2 (Ral GEF with PH domain and SH3 binding motif 2)
- RFPL3 (ret finger protein like 3)
- RHBG (Rh family B glycoprotein)
- RMND5A (required for meiotic nuclear division 5 homolog A)
- RPL10L (ribosomal protein L10 like)
- RPL35A (ribosomal protein L35a)
- RPS28 (ribosomal protein S28)
- RPS3A (ribosomal protein S3A)
- SAP30 (Sin3A associated protein 30)
- SCAND2P (SCAN domain containing 2 pseudogene)
- SEMA3B (semaphorin 3B)
- SEMA3F (semaphorin 3F)
- SENP5 (SUMO specific peptidase 5)
- SLC4A4 (solute carrier family 4 member 4)
- SLC9A3 (solute carrier family 9 member A3)
- SLCO2A1 (solute carrier organic anion transporter family member 2A1)
- SMARCD3 (SWI/SNF related BAF chromatin remodeling complex subunit D3)
- SNHG14 (small nucleolar RNA host gene 14)
- SP100 (SP100 nuclear body protein)
- SPTLC2 (serine palmitoyltransferase long chain base subunit 2)
- STAG3L4 (STAG3 cohesin complex component like 4 (pseudogene))
- SUZ12P1 (SUZ12 pseudogene 1)
- SYNE3 (spectrin repeat containing nuclear envelope family member 3)
- TCF4 (transcription factor 4)
- TCP10L3 (t-complex 10 like 3 (pseudogene))
- TGFB1 (transforming growth factor beta 1)
- THOC5 (THO complex subunit 5)
- TRIM31 (tripartite motif containing 31)
- TTC38 (tetratricopeptide repeat domain 38)
- VEZT (vezatin, adherens junctions transmembrane protein)
- VPS45 (vacuolar protein sorting 45 homolog)
- ZMYND8 (zinc finger MYND-type containing 8)
- ZNF112 (zinc finger protein 112)
- ZNF304 (zinc finger protein 304)

Decreased expression (96):
ACSL4 ACTL8 ALDH1A3 APBB3 ARC ARHGAP4 ARHGEF17 BBC3 BCOR C21orf91 C22orf46P CAPN5 CBX7 CCNO CDHR2 CENPO CHMP6 CNKSR1 CSF1R CST6 CSTA CTC1 CTIF CUEDC1 CYP1A1
DDX54 EAF2 EFNA3 EGLN3 FBXW4P1 FERRY3 FGD6 FILIP1L GATA4 GEMIN8 GNG4 H2AC18 HIVEP3 HSD17B14 JHY JMJD4 KLHL25 LINC03124 MAP3K8 MBTPS2 MEIS1 METTL16 MINDY3 MRPL52 MUC3A
NECTIN3 NEUROD1 NEUROD4 NFE2L3 NFKBIB NPIPB15 NUS1P3 OGFRL1 PDE6C PIGN PLCB3 PMEL PRPH RBL1 RGS17 RIN1 RUSC2 SAA3P SKI SLC12A8 SLC8B1 SPAG4 SPINK4 TEAD3 THNSL2
THOP1 TMEM53 TNFSF9 TRIM5 TTC23 TUBB2B UPK2 UPP1 USB1 VEGFB VGF VIPR1 VPS33A WDR25 ZDHHC14 ZNF134 ZNF141 ZNF276 ZNF446 ZNF510 ZNF816

Gene set: 0173570-0000-4715
